ANGPTL2
Homo sapiens, CM4AI KOLF21J CRISPRi Gene Perturbation Atlas, Harmonizome

Up-regulated genes (238):
ABCG5, ACCS, AFAP1, AKAP14, ALDOB, ALG1, ALG10B, ANKRD65, ANTKMT, APLNR, APOLTP, ARHGAP20, ARHGAP39, ASTL, ATP2B3, ATXN2L, AVPR1B, BANF2, BGN, BMP5, BTBD16, C1orf141, C6orf132, CALHM1, CCDC27,
CCL5, CD209, CD22, CD52, CD8A, CFAP47, CHEK1, CILP, CIMAP1D, CSNK2A3, CT55, CYP4A22, CYP4B1, CYP4F12, DHRS4, DNAJB1, DNAJC5G, DNAL1, DOCK6, DYNAP, DYNLRB2, EDAR, EHF, EPB41L4A, EPX,
EXTL1, FAM117B, FAM47E, FAR2, FBLN7, FCMR, FIMP1, FMN1, FMO2, FMR1NB, FOXP3, GABRA4, GALR3, GCKR, GDF9, GGT6, GIMAP4, GLIPR1L2, GNA15, GOLGA6C, GOLGA6D, GOLGA8R, GP1BB, GPR149, GRIN3B,
GRK1, GSTM5, H2AC13, HHLA1, HKDC1, HMX2, HRCT1, IDI2, IER5L, IHH, IL24, IL4, ILDR2, INHBC, IP6K3, ISYNA1, ITGAL, KCNK9, KIAA1755, KIF12, KIF2B, KLHL18, KLHL33, KLK12, KLK7,
KRT14, KRT86, LCP2, LGALS9, LHX2, LOC107986837, LOC128125816, LPIN2, LRG1, LRRC1, LRRC10B, LRRFIP1, LRRK2, LSMEM1, LTF, LVRN, LYG2, LYL1, MAB21L2, MAGEB17, MAP3K7CL, MEPE, MESP1, MGARP, MOS,
MSX1, MUC17, MYL10, NDP, NIBAN3, NIPAL4, NKX6-1, NLGN2, NOL3, OGDH, OLFML1, OR2L8, OR56A4, OR8D4, PABPC1L2A, PBOV1, PCDH7, PCDHA3, PECAM1, PEX39, PGBD5, PIK3R4, PLA2G6, PPP1R14D, PPP1R27,
PPP1R3A, PPP4C, PRKCG, PRR20G, PSTPIP1, PTGER1, PTGER2, PTGER4, PTPN22, PVRIG, QPRT, RASL11A, RESP18, RGPD3, RHAG, RHCE, RLN3, RNF17, RNF183, RNF222, RNF41, ROBO4, RTL9, SCAND1, SCNN1B,
SEPTIN12, SEPTIN3, SERPINB7, SERPINB9, SGCG, SIGLEC7, SIM2, SLAMF8, SLC12A3, SLC22A11, SLC26A1, SLC26A4, SLC26A9, SLC51B, SLFN11, SMLR1, SMURF1, SP6, SPDYE2B, SPMIP7, SRPK2, STARD6, STMND1, SYT15, TAF4B,
TAF9B, TBC1D28, TDRD10, TEFM, TEX29, TGDS, THADA, THBD, THEM5, TIGD3, TIPE2, TKTL1, TLR7, TMEM121, TMEM156, TMEM255A, TMEM45B, TMPRSS13, TPSB2, TRIM52, TRIM7, TSKS, TSSK4, TTLL13, TUBB1,
UNK, VAV1, VCX3B, VSX2, WAS, WDR87, WIPI1, WNT10B, ZBP1, ZNF534, ZNF687, ZNF703, ZPLD1
